Organism: Homo sapiens
Source: Harmonizome dataset CMAP Signatures of Differentially Expressed Genes for Small Molecules
Set type: small molecule perturbation
Association: gene-small molecule associations by differential expression of gene following small molecule perturbation
Measurement: gene expression by microarray

Increased expression (98):
AAK1, ABCA2, ABHD17B, AHCYL2, AKR1B10, APBB3, ARAP1, ARNT, ATPAF2, BMP8A, CACNB1, CBX4, CCDC40, CLPS, CPQ, CSF1R, CYP2C9, CYP2J2, DNAJB5, EDA, FAM110B, FAM174B, FCGR2C, FCMR, FKBP10,
FLJ11292, GK, GOLGA2, GTPBP1, HAPLN1, HLA-DPA1, HOXA4, HOXA6, IFIH1, IL24, INO80D, ITGB2, KCNAB1, KCNS1, KRT6B, LAMA4, LCT, LHPP, LHX1, LRCH4, LSM4, MGP, MOBP, MOCS1, MTAP,
MTCL2, MYO1F, NF2, NOX1, OSBP2, OVGP1, OVOL2, PICK1, PIP, PPP1R7, PTGER3, PTPN21, PYY, RCE1, RELB, RGS10, RRN3P1, SAFB2, SCG5, SCGB2A2, SEC24D, SEC61A2, SEMA3C, SERPINA3, SETDB1,
SFI1, SLC1A7, SLC48A1, SMPD2, SNAPC5, SNCA, SYNE1, SYT11, TBC1D22A, TCP10L3, TDRKH, TESK2, TGFB1, TIMM17A, TMEM231, TRMO, TUBA4B, TUSC3, VPS53, XRCC3, ZBTB7A, ZNF675, ZXDB

Decreased expression (99):
RASSF8 FBXL15 HLX PTPN13 EPN3 DBR1 RAB23 DLK1 EYA4 GATC DRAM1 EEF2KMT WDR91 FBXL6 PDIA3 RIN1 MAGOHB GRWD1 IFI6 ACTR8 DIXDC1 PLEKHO2 CENPT HOXC13 CYP17A1
F3 RMND1 HSD3B2 ARMC6 FAM131A ZMAT5 ZBED1 INTS14 ZNF557 C1orf35 MTRF1 ERF BAG4 XAB2 CLDN14 ZNHIT2 HSPB8 ZNF112 GPRASP1 RPL13P5 CHCHD7 STAR GPALPP1 MRPS34 ALPK1
PIN1 KISS1 TASP1 KIRREL1 CFAP44 PARD6A S100A3 CSGALNACT1 PDLIM2 NRSN2 KIFC1 PLCD1 CEMIP HIRA HNRNPUL2 MED15 NCS1 BCAS3 SMARCD3 PALMD FANCF PEX13 ELP3 SMG1 IRF2
AKR1B1 KLC2 ASTE1 HSD17B14 ZNF629 LPAR6 IL7R SH3GLB2 TTC31 DSE H2AC17 GABPA MUM1 MRPL52 ZNF324 PAFAH1B2 TPST2 CEP131 KLF11 PPCDC PPP3R1 MKS1 CLASRP ZNF816

Gene list: tranylcypromine-7293
